Gene set: CPC004 HEPG2 6H-sertraline hydrochloride-10.0
Species: Homo sapiens
Database: Enrichr library LINCS L1000 Chem Pert
Set type: genes differentially expressed after treatment with a drug or compound
Resource: https://clue.io/

Up-regulated or higher (53):
AQP1, PROS1, ATN1, ADH5, IGF2R, NAXD, GULP1, KNL1, NPFFR1, GGCX, GHRHR, ZXDC, GAR1, BAG3, DICER1, ABCA6, CD3E, MBD3, SMYD3, MTHFD2, EBP, EP400, ZWINT, LAX1, CHRDL1,
DLGAP4, CYLD, BATF, BRD4, ATRX, FAM120A, CDKN2A, CBFA2T2, KIAA0753, BBS4, CD44, CASP1, GFAP, COMMD4, APEH, CLPX, GNB5, KCNQ1, DSG2, ALOX5AP, FBXO11, ZXDB, GUCY1B2, CDC45, ZWILCH,
EFNA3, ALDH18A1, ACO2

Down-regulated or lower (19):
ABHD6, ACTB, AP2S1, APMAP, ATP5PO, BCLAF1, BZW1, CDC14B, CENPC, CEP104, CHRNA4, CLTB, CREBL2, EML3, GYG2, HLA-DRA, PIGB, TBC1D1, TMEM230
